Engineering Directs Vascularization Multilineage GSE159491 5
Homo sapiens, Enrichr library RNAseq Automatic GEO Signatures Human

Study: GSE159491
Set type: genes differentially expressed between conditions of a GEO RNA-seq study

Up-regulated or higher (250):
A1CF, ABCC3, ABCG1, ACAD11, ACKR3, ACOT1, ACOT2, ACSL1, ADCY9, ADGRD1, AFMID, AGT, AIG1, AJUBA, AKR1C3, ALB, ALDH1A1, AMBP, ANGPTL3, AOX1, APH1A, APOC1, APOC2, APOH, AQP1,
AQP3, ARL4D, ARLN, ASGR1, ASS1, ATF5, ATP5F1B, ATP5MC2, ATP5MC3, ATRAID, B2M, BANF1, BST2, BTG1, C5, CASP4, CAT, CBX4, CCL20, CEBPA, CES2, CFH, CFI, CIRBP, CLDN1,
CLGN, COA3, COPZ1, COX6A1, COX8A, COXFA4, CREG1, CRYL1, CXCL8, CYP27A1, CYP2C18, DDIT4, DECR1, DEPP1, DGAT2, DHCR24, EDNRB, EEF1A1, ENPP1, ENPP2, ENTPD5, ENY2, EPHX2, ERG28, F2,
FABP1, FAH, FCGRT, FGG, FMOD, FRY, FTL, G0S2, GAMT, GC, GDF15, GJB1, GLCE, GLRX5, GLUD1, GLUL, GMNN, GPAM, GPD1, GSTA1, GSTA2, GTPBP2, H2AC19, H2BC6, H2BC8,
H3-3A, H4C11, H4C14, H4C16, H4C2, H4C8, HADH, HBE1, HBG2, HGD, HLA-A, HMGCS2, HP, HPN, HSD17B2, IDH1, IFI27, IFI44L, IFIT5, IGF2, IGFBP3, INHBE, INSIG1, ITIH2, KLB,
KRT17, LAPTM4A, LAPTM4B, LDHA, LGALS1, LOXL4, LPCAT3, LRRC75A, LTAP1, LURAP1L, LYPD6B, MAN1A1, MASP1, MAT1A, MAT2A, MEST, MID1IP1, MOCOS, MPC2, MPDU1, MSMO1, MTTP, NDUFA9, NDUFB4, NEBL,
NNMT, NTS, NUPR1, OLFML3, ORM1, ORM2, PCK2, PCSK6, PDZK1, PEBP1, PECR, PLIN2, PLLP, PON2, PPP1R3C, PRSS1, PRSS2, PSAT1, PSMB4, PYURF, RBCK1, RBP2, RBX1, RDH10, RGN,
RIMBP3C, RNF185, RNF5, RP11-1035H13.3, RPL10, RPL10A, RPL30, RPL32, RPL35A, RPL36A, RPL37A, RPL39, RPL41, RPL41P2, RPL9, RPL9P8, RPS11, RPS12, RPS14, RPS18, RPS23, RPS25, RPS27, RPS29, RPS3A,
RSAD2, S100A14, S100P, SCD, SDC2, SDHC, SDHD, SERPINA3, SERPINA4, SERPINA5, SIAH1, SLC27A2, SLC35B2, SLC37A4, SLC43A1, SLC7A2, SLC7A5, SLCO4C1, SLPI, SMLR1, SNHG32, SNTB1, SORL1, SPG21, SPINK1,
SPP1, ST6GAL1, STC2, STOM, SUMF2, TMBIM6, TMEM176A, TMEM176B, TMEM258, TMEM37, TMEM45B, TMEM97, TMT1A, TNNC1, TP53INP1, TPCN2, TRIB3, TST, UGT2A3, UGT2B4, UNC5B, UPK1B, VCAM1, WDR72, WDR83OS

Down-regulated or lower (250):
ABCF1, ABLIM1, AC010970.2, AC090094.1, ACTA1, ACTB, ACTC1, ACTN1, ACTN4, ADAM19, AKAP12, ANKRD1, ANXA8, ANXA8L1, AP3D1, APLP2, ATP5PD, BAZ2B, BHLHE40, BMP2, BMS1, BNIP5, BTBD9, C12orf75, CALD1,
CARD11, CCDC50, CCN1, CD2AP, CDC37, CDH17, CDH6, CDKN2B, CFTR, CGN, CLTB, CLU, CNN1, COL4A1, COL4A2, COL4A6, CORO2B, COTL1, CRIM1, CST1, CTB-63M22.1, CTTN, DBN1, DDAH1, DDX23,
DDX27, DIAPH3, DLG5, DNAJC2, DNAJC21, DPYSL3, DSC2, DSG2, EDN1, EGFR, EGLN3, EIF3A, EMILIN2, ENC1, EPSTI1, ERVV-1, ESF1, EZR, F3, FABP5P7, FAM177A1, FAM50A, FGF23, FILIP1L, FLNA,
FLNB, FLNC, FN1, GADD45A, GASK1B, GATAD2A, GBP3, GCNT4, GJA1, GPRC5A, GPRC5B, GPS2, GREB1L, GTF2IP1, H2AC18, HDAC9, HINT3, HSP90AA1, ICAM1, IFFO2, IGF1R, IL1A, IL32, IQGAP1, ITGA2,
ITGAV, ITPR3, ITSN1, IWS1, KCNK6, KIF1C, KLC1, KRT19, KRT8, KTN1, LAMA1, LAMB1, LAMC1, LARP7, LAYN, LCP1, LIFR, LIMA1, LIMCH1, LMO7, LOC102724594, LRP2, LRRC1, LRRC8A, LRRFIP1,
LRRFIP2, MAB21L3, MACF1, MAP7D1, MATN3, MCC, MICAL1, MICAL2, MPHOSPH10, MT-CYB, MT-ND4, MT-ND4L, MTATP6P1, MTCO2P22, MTRNR2L1, MTRNR2L12, MTRNR2L4, MTRNR2L6, MTRNR2L8, MYADM, MYH9, MYL4, MYL7, MYO10, MYO5B,
MYO6, MYOF, MYOZ2, NABP1, NES, NEXN, NFE2L3, NLRP7, NOMO3, NPPB, NUAK2, NUCLEOLIN, OCIAD2, OGFRL1, OLR1, OPTN, OR2I1, OSMR, PALM2AKAP2, PAWR, PCSK5, PDLIM1, PEA15, PFKP, PGM2L1,
PHLDB2, PLAUR, PNN, PODXL, PPFIBP1, PPIG, PPP1R12A, PPP1R15A, PPP1R18, PROCR, PROM1, PRPF40A, PRRC2C, PRRG1, PRSS23, PVR, PWWP3B, RAI14, RDX, RESF1, RGPD8, RHOBTB3, RIPOR2, ROR1, RP11-1275J23.3,
RP11-466H18.1, RP11-641D5.1, RPL13AP5, RSRC2, S100A10, S100A13, S100A6, SCN9A, SERPINE1, SETD7, SH3KBP1, SIAE, SLC1A3, SLC2A3, SLC4A1AP, SLCO2A1, SLTM, SMC3, SPAG9, SQSTM1, STK10, STX3, SUCO, SVIL, SWAP70,
SYF2, SYTL2, SYTL5, TAGLN, TCEAL9, TCIM, TENM3, TJP1, TLN1, TOR1AIP1, TPM1, TPM2, TPM4, TRIO, TUBB3, TUFT1, UACA, UBASH3B, UNC13C, USP53, VGLL3, WWC1, ZFHX3, ZNF354B, ZNF462
